Organism: Homo sapiens
Source: Enrichr library LINCS L1000 Chem Pert
Set type: genes differentially expressed after treatment with a drug or compound
Resource: https://clue.io/

Up-regulated or higher (64):
- ZFAND5 (zinc finger AN1-type containing 5)
- ANO10 (anoctamin 10)
- CCND2 (cyclin D2)
- ATP6V1F (ATPase H+ transporting V1 subunit F)
- CBLL1 (Cbl proto-oncogene like 1)
- LMO4 (LIM domain only 4)
- TAF6 (TATA-box binding protein associated factor 6)
- INPP5D (inositol polyphosphate-5-phosphatase D)
- HSPG2 (heparan sulfate proteoglycan 2)
- BMP3 (bone morphogenetic protein 3)
- HUS1 (HUS1 checkpoint clamp component)
- COCH (cochlin)
- IL22RA1 (interleukin 22 receptor subunit alpha 1)
- PRDM5 (PR/SET domain 5)
- POU3F2 (POU class 3 homeobox 2)
- HUNK (hormonally up-regulated Neu-associated kinase)
- RASA1 (RAS p21 protein activator 1)
- TMEM161A (transmembrane protein 161A)
- DYNC1LI2 (dynein cytoplasmic 1 light intermediate chain 2)
- RBCK1 (RANBP2-type and C3HC4-type zinc finger containing 1)
- AHCYL2 (adenosylhomocysteinase like 2)
- SHTN1 (shootin 1)
- PMEPA1 (prostate transmembrane protein, androgen induced 1)
- EDA (ectodysplasin A)
- NOX4 (NADPH oxidase 4)
- MSX1 (msh homeobox 1)
- ANXA2P1 (annexin A2 pseudogene 1)
- IL17RC (interleukin 17 receptor C)
- NFIB (nuclear factor I B)
- ID4 (inhibitor of DNA binding 4)
- P2RY14 (purinergic receptor P2Y14)
- XK (X-linked Kx blood group antigen, Kell and VPS13A binding protein)
- KAT8 (lysine acetyltransferase 8)
- KIF15 (kinesin family member 15)
- PTPRC (protein tyrosine phosphatase receptor type C)
- ABCC6 (ATP binding cassette subfamily C member 6)
- NPAS2 (neuronal PAS domain protein 2)
- QKI (QKI, KH domain containing RNA binding)
- DCAF11 (DDB1 and CUL4 associated factor 11)
- CYP1A2 (cytochrome P450 family 1 subfamily A member 2)
- NPHS1 (NPHS1 adhesion molecule, nephrin)
- SYNRG (synergin gamma)
- IER3IP1 (immediate early response 3 interacting protein 1)
- MLNR (motilin receptor)
- ATOSB (atos homolog B)
- AGER (advanced glycosylation end-product specific receptor)
- CADM4 (cell adhesion molecule 4)
- CLOCK (clock circadian regulator)
- ICAM2 (intercellular adhesion molecule 2)
- FERMT2 (FERM domain containing kindlin 2)
- HOOK2 (hook microtubule tethering protein 2)
- TM4SF1 (transmembrane 4 L six family member 1)
- NSUN6 (NOP2/Sun RNA methyltransferase 6)
- ARHGAP19 (Rho GTPase activating protein 19)
- LPCAT4 (lysophosphatidylcholine acyltransferase 4)
- BDH2 (3-hydroxybutyrate dehydrogenase 2)
- ADCY9 (adenylate cyclase 9)
- IDH3A (isocitrate dehydrogenase (NAD(+)) 3 catalytic subunit alpha)
- APOA1 (apolipoprotein A1)
- CALU (calumenin)
- NRF1 (nuclear respiratory factor 1)
- NPM1 (nucleophosmin 1)
- NR2E3 (nuclear receptor subfamily 2 group E member 3)
- KLK13 (kallikrein related peptidase 13)

Down-regulated or lower (115):
HTATSF1, CCND3, CREB3L1, BCAT2, CD59, CYP2A7, ADCY10, ARID5B, CCHCR1, ADM, CYLD, ARPC2, EXOC3, ADAM23, ZNF586, CUL4B, USP14, HROB, CLP1, NUS1P3, ITM2B, DDX3X, CD8B, ANXA11, LYRM1,
YJU2, CROCC, MELK, MAPKAPK2, ASH1L, FGA, CD86, CD7, CREBL2, RECK, A1CF, DNAJB4, TIMP2, CD84, ABCF1, DNAI2, HFE, GNPDA1, SOX11, ARHGAP25, DTNB, NNT, CARMIL1, FN1, FOXG1,
TCERG1, SORBS3, BABAM2, EML3, APPBP2, CHIC2, AQP7, NOP16, EEF1D, JMJD6, GRIN2C, AP1M2, ARL4D, TWF2, EPHB1, SH3BP5, CNTLN, ASPN, CCL5, CENPC, ALX3, ATP6V1D, TBC1D9B, NUP62, KHDC4,
NMT1, FBXL12, BSPRY, APOC4, ADAMTS2, FOXC2, JADE2, BNIP3L, ASGR2, PAPPA2, CCN2, CREBBP, STAT5B, CASP3, DEGS1, BRCA2, CHMP6, ESRRA, AICDA, COL4A3, CDC42EP4, DNAJA3, ARL3, DDX19A, MYL9,
BBS4, TP53BP1, CHI3L1, FXYD5, IGFBP1, CHP2, PTK2B, FKBP4, HSPH1, TMCO1, FGFR2, C8A, KLHL21, IGHM, GNA12

Gene list: CPC013 HA1E 6H-hy-11009-10.0
